SP140
Homo sapiens, Harmonizome dataset CM4AI KOLF21J CRISPRi Gene Perturbation Atlas

SP140 nuclear body protein.  (NCBI Entrez Gene Database, 11262)

Set type: gene perturbation
Association: gene-gene perturbation associations by differential expression of gene A following perturbation of gene B
Measurement: gene expression by RNA-seq

Increased expression (220):
ACOT4, PCDHB1, SSTR1, DPEP2, PNMA5, TNFSF15, OR10A5, CYP4A11, FETUB, NDST4, DNASE1L3, CD14, RGS9BP, SYCP2, NRN1, SRPX2, SIX1, INHBB, TNFRSF13B, AKAP14, GDNF, ADH1B, CIITA, TMC3, ETV7,
SPACA5, ITIH6, SLC22A7, SLC22A6, SPAG8, KRTAP5-7, ASGR2, IL2RG, NUDT18, ASPA, MFAP5, GPR22, OR12D2, TPSD1, C3orf22, OCSTAMP, CX3CR1, CLCF1, ADAMTSL4-AS2, STING1, OR10H5, ROPN1B, CD300LF, PNLIPRP2, ACER1,
TMIGD1, SRGN, GUCY1A1, TCIM, NSG2, NHERF4, SPMIP3, TMEM238L, PEAK3, H2AC1, H2BC3, AJM1, CALHM5, TBC1D3B, OR6F1, ADRB1, PRR4, LOC124906892, PDE1B, TLR1, IL6, HPR, KLHL33, NKX2-5, PLB1,
SAA1, ACE2, PROZ, RDH8, TSPAN1, OR51M1, IMPG1, ARMCX5-GPRASP2, MROH5, DYNAP, RAB44, COMP, PRSS37, SHOX2, TMEM132D, CTSG, STAB1, CALHM1, PMP2, ESAM, ERMN, CYBB, HSF1, FZD1, PRRX1,
ABCA10, SCN3A, IBSP, MR1, CNTF, CCL15, LOC102723971, HOPX, RELN, PRR35, TH, POU2AF1, ALDH3B1, CD244, SPINK9, NPFFR1, SIGLEC15, OLFML1, TP63, VAV1, DLX6, LYPD5, SH2D1A, FCAR, LRRN4,
SAGE1, IL17B, CLEC18A, ANGPTL3, ICAM4, ST18, ADRA1B, NPAS4, TRAF3IP3, ASCL5, ABRA, LRRC31, DHRS9, SOST, SPINK6, FUT3, CYP2D6, C1orf105, RIIAD1, CIB4, SULT1C2, SETBP1, AQP1, LRRC74A, CD52,
EBF4, GMNC, OR6A2, PPM1B, NTNG2, DUSP10, NLRP2, HEATR4, POLR2A, TTC1, MX1, CPSF2, FKBP9, VBP1, LYPD6B, LIPH, CRHR1, CORO6, TSNAXIP1, FADS6, F7, TUBB2B, SDR42E2, PCDHGA1, MYL10,
MYOT, NMI, SMIM38, IP6K3, PTN, ST3GAL1, SOD2, TMEM70, BRAF, KDELR2, YIPF7, APLN, FAM234B, SEPTIN4, SPECC1L, MYO1C, GPHN, AATF, ADGRL3, EID2, MGAT1, CCDC138, GRM7, DOK5, ZNF445,
IFT81, NADSYN1, DHX9, MAP10, TMEM217, HSD3B7, NOL3, LSM14A, FAM3A, HMGB3, TAF13, ATOSB, XRCC6, TRMT1, MRC2, RAB29, PHF11, LURAP1, PSMD7, GARS1

Decreased expression (111):
PCED1B, FAM162B, MUC16, SGMS2, SERPINE3, CR1, CPO, TP53INP2, ABRACL, SACK1A, H2AX, RIBC2, TUBA4B, GUCY2D, RGPD4, DNAI7, LOC124902436, MPL, SULT6B1, RSPH1, PNMA8C, SMIM47, PNMA6F, SH2D7, DERPC,
IGFL4, PXDC1, DDTL, HAO2, NIBAN3, CFAP65, SP140, ABCC9, EQTN, ZNF492, NPR3, LBHD1, RGCC, OR52N2, WFDC8, ARG1, TRPM8, LRTM3, SOSTDC1, ARHGEF10L, RBM46, TMEM154, RGS5, FTSJ1, FBXO48,
HSBP1L1, MTHFD2, ZNF483, EFCAB14, ADAMTS15, SCFD2, MYRIP, PBX4, HJV, ZNF287, QSOX2, GPAM, SLC50A1, MECOM, TMEM216, COL4A6, MDM2, APOC1, GPR137, POLI, NAT14, KCNH8, PDZRN4, DCAF12L1, EID2B,
CFAP251, POGLUT1, ADD2, WHRN, TSPAN17, PFDN1, IL7, BAG1, MON2, BCL6B, PDK1, ATP2B4, PRX, THAP9, KCNAB3, HSD17B2, FUT8, ACTN4, TATDN3, IL11, RBM44, LPIN3, PRELID1, ZNF43, NAB2,
TMEM11, CA3, ITGA9, FOCAD, RETREG3, HERC4, PUSL1, GCNT4, FRAS1, KLHL32, KLC1
